Organism: Mus musculus
Source: Enrichr library RNAseq Automatic GEO Signatures Mouse
Set type: genes differentially expressed between conditions of a GEO RNA-seq study

Up-regulated or higher (250):
Pnpla2, Setd7, Cryab, Acat1, Pdzk1ip1, Bicc1, Fbxo8, Klra1, Loxl4, Map2, Tmem184c, B4galt4, Slc16a12, Slc43a3, Prss23, Gm13378, Dctn4, Golph3, Timp3, Epdr1, Myzap, Ube2v1, Sdc2, Smpd1, Dglucy,
AA986860, Suox, Tspan8, Gm12693, Ndst1, Ephx1, Rras2, Fscn1, Klhl7, Golim4, Hilpda, Bcar3, Tmed10, Tcp11l2, Wnt7b, AIM1, Ror1, Klf10, Fzd6, Msln, Tmprss2, Parva, Prr15l, Mpdz, Pkhd1,
Ppat, Adgrg2, Gclc, Gpx8, Mbnl1, Sod3, Itfg1, Dclk1, Ablim3, Stard13, Scel, Psapl1, Tinagl1, Tspan3, Htra1, Ptgs1, Txnip, Aldh1a1, Tmem245, S100a6, Lrrk2, Porcn, Lamb3, Tmem237, Tacstd2,
Nomo1, Nek2, Acad11, Smim1, Gulp1, Ccnb1, Cldnd1, Aldh6a1, Klra4, Macf1, Ugt1a7c, Lmbrd2, Vegfa, Cpt1a, Ect2, Gpt2, Bzw1, Wnk1, Ahnak, Ccna2, Sec23a, Slc7a1, Tcta, Sema3e, Scnn1a,
Entpd5, Sqor, Rac1, Ctps1, Hycc1, Tead1, Mknk2, Rab33b, Gm13040, Arhgef10, Ap2b1, Ikzf2, Pdcd10, Prrg4, Abhd4, S100a16, Nceh1, Lox, S100a14, Eya4, Scnn1g, Paics, Cystm1, Rasef, Tlcd2,
Chp1, Cd55, Zbtb38, Mindy3, G6pdx, Trak2, Gsr, Cd81, Adk, Ap4b1, Cers3, Alyreffm4, Pramel16, Arl5a, Epn3, Cobl, Prkcz, Tmem147, Gm15854, Naa60, Cyb5r3, Ubl3, Hcfc2, Palmd, Ppp3ca,
Npnt, Sult1a1, Sh2d4a, Mpc2, Eif1ad3, Gcnt3, Scoc, Vamp3, Vma21, Tmie, Nid1, Ccnd1, Adamts5, Adgre5, Igfbp2, Ap2a2, Lyn, Sft2d2, Pcsk6, BC021891, Tmem37, Sema3c, Syn3, Ehd2, Knstrn,
Arhgap44, Sort1, Tlr3, Fnta, Cpq, Fgfr2, Plau, Cav1, Nedd4l, Cd200, Depdc1a, Il10rb, Dgka, Niban2, Mbnl2, Fam149a, Brinp3, Ugt1a6a, Ogfod1, Cdc5lrt9, Ccser1, Degs1, S100a10, Lysmd3, Fxyd3,
Pak3, Srgap2, Iqgap2, Gm8711, Gcnt1, Gls, Proser2, Zdhhc2, Wwc1, Cpne8, Trpv4, Jam2, Oat, Bst1, Gm2a, Sppl2a, Ccnb2, Abcc5, Mal, Gm26920, Serpinb8, ADSS, Pgap2, Gclm, Pcbd1,
Slc25a30, Tmem63a, Rb1, Tmed3, Emp1, Klhl13, Syt14, Abcb1b, Tnik, Il34, Tsc22d3, Mab21l4, Il33, Tmem167b, Anxa2, Dse, Ergic1, Gpc4, Gja1, Sox9, Vim, Tll1, Usp46, Fkbp9, Por

Down-regulated or lower (250):
Sp5, Nt5e, Fads2, Myo1b, Rhov, Slc22a4, Slc26a2, Mycl, Sdcbp2, Gm9027, Tnc, Brsk1, Muc1, Clu, Rgs16, Tmem82, Prnd, Xdh, Sox4, Foxj1, Tmprss11a, Arid5a, Bdkrb2, Lima1, Crip1,
Arid5b, Odad1, Apoc1, Prkch, Gpa33, GM20425, Mims2, Hspb8, Ddah2, Kalrn, Rsrp1, Tagln, Ttc39c, Snhg11, Fmnl3, RP24-77E13.4, Gpr153, Ptpn22, Pramel3d, Zfp61, Neurl3, Trim47, Col2a1, Swap70, Dpysl2,
Slc28a3, Gbp8, Mxra8, Cxcl1, Uts2b, Relt, Atg16l2, Rhpn1, Il17rd, Fes, Depp1, Fgf7, Tfpi, Slfn2, Wnt11, Ccdc3, Fam193b, Sema4b, Krt20, Vmn2r45, Il23a, Bhlhe41, Mt1, Thsd1, Spata13,
Rps27a-ps3, Neu1, Nradd, Fam163a, Scara3, Tmem35a, Itpr3, Tm4sf4, Bcl2l15, Areg, Casp4, Itgb3, Rex2, Cacna1h, B4galt5, Pgm3, Pop4, Speer1f, Nyap1, Cox17, Gdpd1, Col27a1, Gm20482, Cfap45, Cd9,
Rnd1, Afap1l1, Nuak1, Mus81, Taf13, Catsperd, Trim34b, Pyroxd1, Hnrnph1, Gm18666, Stc2, Tnf, Gm29178, Themis, Lrig1, Mtf2, Mtcl3, Sparc, Stk38l, Trmt112-ps2, Anks4b, Endod1, Tnk2, Akr1c12, Rhoc,
Serpini1, Ehbp1l1, Ak4, Bst2, Gbp9, Rbp1, Ddo, Amt, Ank, Fer1l6, Ydjc, Lacc1, Trp53, Hap1, Bcor, Rps16-ps2, Ecscr, Khdrbs3, Cd44, Ccl21f, Sftpd, Syne1, Gm8113, Itga2, Ptrh1,
Gpc2, Malt1, Irf1, Gm2810, Steap4, Fam167a, Il11, Nudt22, Gm5850, Olfml2b, Ivns1abp, Tnip3, Scn5a, H2-Q4, Gm4294, Rgs2, Fam43a, Pkdcc, Epb41l2, Ccdc9, Clcn2, Ncoa4-ps, Diras2, Tfcp2l1, Ctla2b,
Sack1f, Gm21746, Ece1, Gpr161, Oas1g, Lgals1, Hecw1, Cadm1, Abracl, Mtus2, Guk1, Speer1e, Zdhhc15, Oasl2, Rabgap1l, Atp6v1c2, Txndc12, Gm20803, Tead2, Rgl2, Slfn10, Ifitm3, Dok2, Apob, Pnma8b,
Gsta4, Parp14, Efhd1, Azin2, Cadm4, Mx1, Rassf9, Cftr, Ago1, Fads1, Clcn6, Atxn1, Helz2, Pfkl, Krt17, Fstl1, Plk3, Lgals3bp, Usp35, Oas1a, Sptssa, Dvl1, Hk2, Glrx, Gm44790,
Cbs, Plat, 3830403N18Rik, Cdc5lrt8, Ambp, Gdf15, Tm4sf1, Slc16a3, Slco1a5, Id3, Mmp13, Nfkbia, Odc1, Akr1c13, Prxl2a, Krt23, Tbc1d16, Plekhh1, Cotl1, Il1rn, Nes, Gm5641, Rnf149, Egfl7, Ctla2a

Set: Pancreatitis Caused Tissue-Specific Hhex GSE63526 1
Study: GSE63526
